Organism: Mus musculus
Source: Enrichr library Drug Perturbations from GEO
Set type: genes differentially expressed after treatment with a drug or compound
Resource: http://www.ncbi.nlm.nih.gov/geo/

Up-regulated or higher (276):
Lpl, Gm14399, Trim10, Spta1, Dhrs11, Ackr1, Stk25, Tpr, Neudnr, Zbtb12, Traf3ip3, Chct1, Cpt1b, Sh2d1a, Trgv1, Cyp26b1, Ptprcap, 1500015A07Rik, Prss16, Ccl11, Bco1, Gbp8, Cd3d, Azi2, Thg1l,
Plcxd2, Chad, Hmgn3, Eml2, Hspa4l, A630038E17Rik, Mtif2, Mndal, 6430411K18Rik, Acot1, Lrp11, Tbata, A130064L14RIK, 9930017N22Rik, Sash3, Zfp760, Slc27a2, Tspo2, Ca5a, Chdh, Thoc2, Gm9873, Gm7072, Cd5, Ccl25,
Abca1, Ahsp, Tor3a, Sh2d2a, Ttc39a, Krt15, Trav9d-3, Gadd45a, Zfp397, H3c2, Cd2, Gm16489, Glrx5, 9030425L15Rik, Lrrc36, Rhd, Lat, Trim29, Unc5cl, Cyp4a12a, H2-Ab1, Lrrc34, Ctse, Ccr9, Isg20,
Bcl11b, 2310034G01Rik, AI506816, Arl15, Satb1, Igfbp1, Lum, Sstr4, Gm14419, Cdr2, Pcna, Gm14434, Zfp946, Il34, Zfp758, Cda, Tm4sf4, Kcnn4, Ccl24, B230214O09Rik, Nkapl, Pla2g12b, Acaa1b, Lpar4, Endou,
Fam220a, Hmgn5, Cdc6, Fyb1, Reg3g, Atic, Spata21, Gbp7, Fbxo5, BC094435, 1110003F02Rik, Hoatz, Mzb1, Slc2a5, Mreg, Ppig, Gjb4, Gzma, Rhcg, Rrm2, Zfp33b, Plekhs1, Pex26, 9230108I15Rik, Zfp994,
Penk, Cyp2c23, Rbm45, Zmat1, Arhgdib, Pop4, LOC100503297, Angpt1, Tg, Lamc2, Ccna2, Sv2a, Paqr9, Spaca9, BC048546, Zfp930, Gpbp1l1, Gjb5, Hrh4, Tmem267, LOC665506, Hemgn, GM5085, 9430029E18Rik, Hc,
Pld6, Nmbr, Msl3l2, GM19491, Alas2, Cyp4a10, Gpha2, Tent5c, Colec10, Zcchc9, Rad51, Rock1, Gypa, Slc4a1, H2-T22, Aldh9a1, Tcf7, Trex2, Esf1, Ube2c, Liat1, H2bc13, Slc12a2, Prrt1, Zfp979,
Slc22a19, Rsph4a, Ube2o, Adh6a, Capn3, Vapb, Col9a1, Fxyd6, Cd3g, Laptm4a, H2ac23, Aspdh, Rmnd5a, Ifi203, Tex19.1, Krt76, Thy1, Agr3, Agmat, Hoxb5, Zfp184, Gm2453, 9530082P21Rik, Klhl6, Myl2,
Myb, H2-T3, C230085N15Rik, LOC381765, GM20249, Mki67, Fut1, A030001D20Rik, H2-T18, Gstp1, Lck, Efhc1, Hspd1, Marco, Snca, Cd24a, Klf1, H3c14, Ccn3, Erdr1x, Ccne2, 5730480H06Rik, Hmgcs2, Rag2, Blvrb,
Rag1, Slfnlnc, Bdh1, Ndc80, Ikzf1, Cd8b1, Cd8a, Snhg12, Ddit4, Afp, Arpp21, Nsg2, Fam216b, Smc4, Col2a1, H2bc18, Cyp4a14, Cnmd, H2bc4, Ghrhr, Tcrb-J, Lgals4, D930050J11, Akr1b7, Slc13a2,
H2-Q2, Ncoa4-ps, Tekt1, Tmt1a3, Inhbe, Fam162b, Trgv3, Evi2b, Bpifa1, Scgb3a1, 1700097N02Rik, Ech1, Gm14326, Hebp1, Tex15, Zfp37, Prss22, Zkscan16, Fabp1, Angptl4, Ift22, Acaa2, Ehhadh, Pnpo, 2410006H16Rik,
D1Ertd704e

Down-regulated or lower (324):
130004C03, 2310066F23Rik, 2410004I01Rik, 2610027H17Rik, 2900001G08Rik, 2900072G11Rik, 3300002P09Rik, 4633401B06Rik, 4833423F13Rik, 4930588G05Rik, 5031426D15Rik, 5330406M23Rik, 5830474E16Rik, 5930433N17Rik, 6030422H21Rik, 6030451C04Rik, 6720403M19RIK, 9130022E09, 9330161A08RIK, AA407107, AA409368, Abcc6, Ackr2, Acoxl, Actn2,
Adamtsl2, Adamtsl4, Adgrd1, Adipoq, Adrb1, Ahnak2, Ahsg, Akr1c6, AL023008, Alb, Aldob, Amacr, Amph, Amy1, Aoc3, Apcs, Apoa1, Apoa2, Apoc3, Apof, Aqp5, Arap3, Arg2, Arxes1, As3mt,
Atp1a2, Atxn1, AU018740, AU019752, AU042950, Azgp1, B130065D12Rik, B230216N24Rik, B430316J06Rik, BC021614, BC046401, BC100530, Bend7, Brinp1, Btbd6, Btg2, C130075A20Rik, C3, C85445, C920008N22Rik, Ca3, Camp, Cc2d1a, Ccl6, Ccn1,
Cd79b, Cdh2, Cdo1, Cfi, Chi3l1, Chrnb1, Chst1, Chst12, Chst5, Chst8, Cirbp, Col15a1, Col4a3, Col6a1, Cpm, Cps1, Cpt1c, Crym, Ctsk, Cttnbp2, Cwc22, Cxcl14, Cygb, Cyp2a12, Cyp2c29,
Cyp2c68, Cyp2c70, Cyp2d26, Cyp2e1, Cyp3a11, Cyp3a25, Cyp3a41b, D15Wsu126e, D17Ertd165e, D1Ertd564e, D1Ertd646e, D1Ertd75e, D230040J21Rik, D430019H16Rik, D5Ertd255e, D9Ertd720e, Ddx3y, Dock4, Dtna, Dusp4, DXErtd242e, E030024N20Rik, Ear1, Ear3, Edn1,
Ednra, Efemp1, Lbp, Eif2s3y, Ephb1, Etv5, F3, Fam151b, Fbxo17, Fetub, Fgb, Fgg, Fggy, Fgl1, Fkbp10, Fras1, Gc, Gem, Glb1l2, Gm10336, Gm11738, GM19270, Gm19710, Gm2590, GM3626,
Gm3892, Gm3893, Gm4274, Gm4432, Gm8615, Golt1a, Gpc1, Gria1, Gsta3, Gstt1, Guf1, H2-Q10, Heg1, Heph, Hmcn1, Hmgcr, Hoga1, Hpd, Hpx, Hspb1, Ifi211, Ifit2, Ifitm6, Igkv6-23, Iqschfp,
Itgb6, Itih3, Itih4, Klhl10, Klhl42, Kng1, L3hypdh, Large2, Lcn2, Lifr, Limch1, Lipa, LOC100504348, LOC100504898, LOC100505027, LOC552876, LOC552901, LOC552902, LOC552904, Lpar3, Lrg1, Lrp1, Ltf, Ly6a, Macf1,
Magef1, Mageh1, Mal2, Mat1a, Matn2, Mbl2, Mcpt8, Mex3d, Mid1, Mlc1, Mlh3, Mmp11, Mmp8, Mpo, Ms4a4d, Msrb3, Mug3-ps, Mup10, Mup7, Myh6, Myocd, Nags, Ngp, Nhlrc3, Nppa,
Npy2r, Nuak1, Nuf2, Olfm4, Orm1, Otud1, Pah, Pcolce, Pcolce2, Pdgfrb, Pdgfrl, Pgbd5, Pgghg, Phex, Plscr2, Ppp1r16b, Prex2, Prom1, Prx, Pzp2, Rab11fip5, Rabl2, Rasl12, Rbbp9, Rhpn2,
Ring1, Rnu7, Rprm, Rps4l, S100a9, Sall2, Scube2, Serpina1a, Serpina1b, Serpina3k, Serpina6, Serpinc1, Serpinf1, Sp5, Sgpp2, Sik1, Slc13a4, Slc15a2, Slc16a9, Slc27a3, Slit3, Slx9, Smap2, Smpdl3b, Smpx,
Snapc1, Snta1, Spin2c, Spink1, St6galnac2, St8sia2, Stard3nl, Stbd1, Stfa2l1, Stfa3, Stx3, Sumf1, Susd2, Tchh, Tdo2, Tent5b, Tfpi2, Thbs1, Thnsl2, Tmem119, Tmem14c, Tmem178, Tmem26, Tnfsf10, Trim16,
Tsacc, Tsc22d1, Ttpa, Ttr, Tubb1, Ugt2b36, Ugt2b5, Ugt3a2, Uox, Upb1, Vegfd, Vgll3, Vsnl1, Vtn, Vwf, Wfdc21, Wipf3, Zbtb42, Zfp626, Zfp658, Zfp661, Zfp74, Zng1, Zswim1

Set: Perfluorooctanoic Acid 9554 mouse GSE13044 sample 3519
Study: GSE13044
